Set: CPD001 MCF7 6H-mitoxantrone dihydrochloride-10.0
Species: Homo sapiens
Database: Enrichr library LINCS L1000 Chem Pert
Set type: genes differentially expressed after treatment with a drug or compound
Resource: https://clue.io/

Up-regulated or higher (68):
- BCL6 (BCL6 transcription repressor)
- NEU2 (neuraminidase 2)
- HNRNPA3 (heterogeneous nuclear ribonucleoprotein A3)
- PRPF18 (pre-mRNA processing factor 18)
- PDE4DIP (phosphodiesterase 4D interacting protein)
- ERBB3 (erb-b2 receptor tyrosine kinase 3)
- AGRN (agrin)
- ARHGAP29 (Rho GTPase activating protein 29)
- NRXN2 (neurexin 2)
- ZXDC (ZXD family zinc finger C)
- CD28 (CD28 molecule)
- ABCC3 (ATP binding cassette subfamily C member 3)
- CCND2 (cyclin D2)
- NR3C2 (nuclear receptor subfamily 3 group C member 2)
- TIMELESS (timeless circadian regulator)
- ULK2 (unc-51 like autophagy activating kinase 2)
- PRAMEF12 (PRAME family member 12)
- ALDH6A1 (aldehyde dehydrogenase 6 family member A1)
- CAP1 (cyclase associated actin cytoskeleton regulatory protein 1)
- IL16 (interleukin 16)
- RAB3GAP2 (RAB3 GTPase activating non-catalytic protein subunit 2)
- NR3C1 (nuclear receptor subfamily 3 group C member 1)
- ZWILCH (zwilch kinetochore protein)
- NRF1 (nuclear respiratory factor 1)
- KLHL27 (kelch like family member 27)
- TBC1D1 (TBC1 domain family member 1)
- ESR1 (estrogen receptor 1)
- CLOCK (clock circadian regulator)
- HBB (hemoglobin subunit beta)
- ADCY9 (adenylate cyclase 9)
- PROM1 (prominin 1)
- AURKA (aurora kinase A)
- KRT31 (keratin 31)
- IDH3G (isocitrate dehydrogenase (NAD(+)) 3 non-catalytic subunit gamma)
- CHD8 (chromodomain helicase DNA binding protein 8)
- CD164 (CD164 molecule)
- IGF2R (insulin like growth factor 2 receptor)
- RETSAT (retinol saturase)
- NOTCH2 (notch receptor 2)
- WFDC8 (WAP four-disulfide core domain 8)
- AHCY (adenosylhomocysteinase)
- ABCC6 (ATP binding cassette subfamily C member 6)
- DOCK6 (dedicator of cytokinesis 6)
- ABCB9 (ATP binding cassette subfamily B member 9)
- NOX1 (NADPH oxidase 1)
- ZSCAN5A (zinc finger and SCAN domain containing 5A)
- B9D2 (B9 domain containing 2)
- NR0B2 (nuclear receptor subfamily 0 group B member 2)
- HFE (homeostatic iron regulator)
- IGFALS (insulin like growth factor binding protein acid labile subunit)
- NOS2 (nitric oxide synthase 2)
- EFCAB11 (EF-hand calcium binding domain 11)
- PTMA (prothymosin alpha)
- ZXDB (zinc finger X-linked duplicated B)
- DKFZP434A062 (uncharacterized LOC26102)
- ZSWIM1 (zinc finger SWIM-type containing 1)
- ABCF2 (ATP binding cassette subfamily F member 2)
- PLA2G2E (phospholipase A2 group IIE)
- COLGALT2 (collagen beta(1-O)galactosyltransferase 2)
- PRKACA (protein kinase cAMP-activated catalytic subunit alpha)
- EPS8L2 (EPS8 signaling adaptor L2)
- KCNK15 (potassium two pore domain channel subfamily K member 15)
- KDM4A (lysine demethylase 4A)
- EDNRB (endothelin receptor type B)
- NR4A2 (nuclear receptor subfamily 4 group A member 2)
- APOC4 (apolipoprotein C4)
- DBH (dopamine beta-hydroxylase)
- ANK2 (ankyrin 2)

Down-regulated or lower (177):
ABCA1, ABCA5, ABCC3, ABCD2, ACADL, ADAM15, ADAM22, ADCY2, ADH5, AGK, AICDA, AKT3, ALDOC, AMACR, ANGPTL2, ANKRD10, ANKRD12, ANO2, ANXA11, AOC1, AOC4P, APOM, APOO, ARAP2, ARHGAP25,
ARID3B, ARID4B, ARID5B, ARL4D, ASB4, ATP2A3, ATP2C1, ATP6V1C1, ATP9A, ATXN7L1, AURKB, B4GALT1, BABAM2, BHLHE40, BMAL2, BMS1, BNIP3L, BSPRY, BTG3, C3, C6orf62, CALCA, CAMKK2, CAMKMT, CARMIL1,
CASKIN2, CASP10, CASP3, CCHCR1, CCN2, CCND3, CD180, CD3G, CD4, CD81, CD84, CDC25B, CDK18, CDV3, CELA2B, CENPC, CEP85, CERS4, CHD3, CHI3L1, CLCC1, COL8A1, CREBBP, CREBZF, CSH1,
CTSD, CTTN, CYLD, DAP, DDX19A, DHRS2, DHX34, DICER1, DLAT, DSP, DTNA, EDA2R, EDNRB, EED, EGFR, ELK4, EML3, EP300, ERAP1, ERGIC3, FAM149B1, FFAR3, FGFR2, FKBP4, FN1,
FOXC2, GAL, GJB1, GMCL1, GNAL, GNPDA1, GOSR2, GPR37, GTF3C2, GTF3C5, GUCA1A, H2AC11, HAVCR1, HFE, HLA-C, HLTF, HOXD10, HSPH1, IGFBP1, IGHM, IL6ST, INAVA, IPO13, JMJD6, KIF14,
KLHL21, KXD1, LGI1, LHX1, LIPA, LSM14A, MAP3K4, MELK, METRN, MNAT1, NNT, NOSIP, NUSAP1, OXA1L, PACRG, PAXBP1, PCM1, PKLR, PLXNA1, POLR1HASP, PRB1, PSMD2, PUM2, RAB3GAP1, RFC2,
RGS5, RPL18, SESN1, SIKE1, SLC19A4P, SLC25A14, SLC3A2, SMNDC1, SORBS3, SOX11, SPAG7, SSTR3, STAT5B, TASOR2, TMCO1, TMEM97, TNFRSF4, USP14, ZNF586, ZNF839, ZNF84, ZNRF4, ZP2, ZSCAN12, ZSCAN16,
ZYX, ZZEF1
